Gene set: CPC008 A375 24H-wortmannin-10.0
Species: Homo sapiens
Database: Enrichr library LINCS L1000 Chem Pert
Set type: genes differentially expressed after treatment with a drug or compound
Resource: https://clue.io/

Up-regulated or higher (65):
- ABI2 (abl interactor 2)
- ACOT9 (acyl-CoA thioesterase 9)
- AKAP9 (A-kinase anchoring protein 9)
- ARID4B (AT-rich interaction domain 4B)
- ASPH (aspartate beta-hydroxylase)
- ATF4 (activating transcription factor 4)
- ATN1 (atrophin 1)
- BRD3OS (BRD3 opposite strand)
- BTF3P11 (basic transcription factor 3 pseudogene 11)
- CBLL1 (Cbl proto-oncogene like 1)
- CCND2 (cyclin D2)
- CPD (carboxypeptidase D)
- CRB1 (crumbs cell polarity complex component 1)
- CYP2R1 (cytochrome P450 family 2 subfamily R member 1)
- DOCK6 (dedicator of cytokinesis 6)
- DOCK9 (dedicator of cytokinesis 9)
- DPF2 (double PHD fingers 2)
- DTX2 (deltex E3 ubiquitin ligase 2)
- EDA (ectodysplasin A)
- EPHB2 (EPH receptor B2)
- EPS8 (EGFR pathway substrate 8, signaling adaptor)
- IDUA (alpha-L-iduronidase)
- IFNW1 (interferon omega 1)
- IGF1R (insulin like growth factor 1 receptor)
- IL16 (interleukin 16)
- IL6ST (interleukin 6 cytokine family signal transducer)
- INPP5B (inositol polyphosphate-5-phosphatase B)
- ITFG2 (integrin alpha FG-GAP repeat containing 2)
- ITGA2 (integrin subunit alpha 2)
- JMJD7 (jumonji domain containing 7)
- KCNH6 (potassium voltage-gated channel subfamily H member 6)
- KDM4A (lysine demethylase 4A)
- KIAA0509
- KLHDC10 (kelch domain containing 10)
- L1CAM (L1 cell adhesion molecule)
- LHCGR (luteinizing hormone/choriogonadotropin receptor)
- MAPRE3 (microtubule associated protein RP/EB family member 3)
- MAU2 (MAU2 sister chromatid cohesion factor)
- NPBWR2 (neuropeptides B and W receptor 2)
- NPHP4 (nephrocystin 4)
- NUBP2 (NUBP iron-sulfur cluster assembly factor 2, cytosolic)
- OGFOD1 (2-oxoglutarate and iron dependent oxygenase domain containing 1)
- OGT (O-linked N-acetylglucosamine (GlcNAc) transferase)
- PATJ (PATJ crumbs cell polarity complex component)
- PAX4 (paired box 4)
- PCMT1 (protein-L-isoaspartate (D-aspartate) O-methyltransferase)
- PGAM1 (phosphoglycerate mutase 1)
- PLCE1 (phospholipase C epsilon 1)
- PLPBP (pyridoxal phosphate binding protein)
- PMP22 (peripheral myelin protein 22)
- POU3F2 (POU class 3 homeobox 2)
- PRKCI (protein kinase C iota)
- PRR14 (proline rich 14)
- PTMA (prothymosin alpha)
- PYY (peptide YY)
- RAB11FIP2 (RAB11 family interacting protein 2)
- REEP4 (receptor accessory protein 4)
- SERPINA6 (serpin family A member 6)
- SIGLEC8 (sialic acid binding Ig like lectin 8)
- SPICE1 (spindle and centriole associated protein 1)
- STK17A (serine/threonine kinase 17a)
- TANK (TRAF family member associated NFKB activator)
- TBC1D1 (TBC1 domain family member 1)
- TDRD3 (tudor domain containing 3)
- ZBTB24 (zinc finger and BTB domain containing 24)

Down-regulated or lower (81):
CHIC2 CCHCR1 ARF1 STX1A KNOP1 FAM215A ABCD1 ASCC3 FGA LINC00574 DNTTIP2 KLHL21 YJU2 RAB4A PLOD3 RRS1 ANXA5 ALOX12 DPY19L2P2 HROB ANKRD36BP2 ARHGEF40 BABAM2 ALOX12B TOR1A
TFDP1 GMIP AGL AAK1 GNAS DEPDC5 CD47 FKBP15 AQP1 APBB2 HMGCS1 CARMIL1 PIN1 CD86 BCAT1 GYG2 OXCT1 COPE SLC35F2 GPR25 CCPG1 ASB1 CALM1 UBE3B JUN
TIMM17B EPHA3 MYL9 DHRS2 NENF CD163 BSPRY CD7 ACOT13 BDH2 CDKL5 CYLD NTRK2 STAT5B COL8A1 BMP2K ILK ATP6V1D DUSP4 RETREG2 CPNE6 DAXX EVA1B CYP3A43 GFI1B
NOP14-AS1 GATA3 CHI3L1 DNPH1 CSGALNACT2 C2
